Organism: Homo sapiens
Source: Harmonizome dataset CM4AI KOLF21J CRISPRi Gene Perturbation Atlas
Set type: gene perturbation
Association: gene-gene perturbation associations by differential expression of gene A following perturbation of gene B
Measurement: gene expression by RNA-seq

Increased expression (221):
TUBA3D SERPINA11 ANKRD22 CELA3B WNT3A HYAL4 RRAD NRAP SKOR2 CCL5 GPR52 SLC6A3 DMP1 LOC390937 FAM153A SLC22A11 FABP9 TMPRSS11F KLRC3 FGF23 PARP3 GJB4 LRRC52 ACOT12 HMX3
SPACA3 HAND1 TDO2 NWD2 LOC102724877 KRTAP5-7 DDX53 NPIPA8 KHDC3L ESX1 GFAP GYPB MFAP5 TRIM77 BIRC3 CYP4F12 TPSD1 FGL1 TSSK1B SPMIP9 DEPP1 FAM237B TMOD4 GBP4 ROPN1L
ST6GALNAC1 GPX6 CLDN16 MYH7 G6PC1 CCDC187 OR56B2 SPATA31H1 CIMIP2C THSD8 ACP4 CCDC197 H2AC1 VXN CABCOCO1 RD3 DNAAF1 BLNK C9 GSC SLC12A3 PRRT1 KLRF1 APOBEC1 TLR8
AMHR2 FAM131C MOV10L1 PKD2L1 PLCZ1 PAPOLB ASB9 BDKRB1 GC TBX10 HNF1A TINAG EDAR PRSS54 ZNF541 LCN8 KAZALD1 DEFB4B FAM177B AKNAD1 DRD3 FOXE3 C18orf63 EDN3 SLC38A3
PDCD1 CEACAM16 PLA2G4D APOH PCDHGB5 LRRC43 CNTF RBMXL2 LMOD3 OR52K1 CD27 DCN CYP2D6 PHGR1 KCNA2 MGP ETV3L EOMES ATP10B SYNGR4 FCRLB SERPINA6 VWA3B CHI3L2 ZCCHC12
C8orf89 CDRT15L2 SAMD5 SCNN1D RIIAD1 TBC1D28 NPC1L1 CHAT PIK3R6 DUOXA1 GH2 MAGEA9B GPD1 TGM4 FUT5 RNF224 FITM1 DEFB134 VPREB3 PAGE2B CEACAM20 EPX CD226 B3GALT2 PAPPA2
JDP2 TNXB KCNIP2 CAPN3 AGFG2 TJP3 EIF3K CCDC138 RXRA KAT6B MYOCOS SP6 KLK6 ARHGAP40 LIPH ZNF404 INSM1 VEGFD C6orf118 ATP1A4 CCHCR1 CPAP RHBDF2 PUS7L C11orf24
ACVR1 TAF10 PNISR LIN54 DESI1 MSL3 POLR1G DNAJC2 BCL9 CTSH VEGFA ADORA1 KL IER3 ZNFX1 NFX1 E2F5 PMM2 LSM7 DCBLD2 ITPKB FAM117B CUL7 DAB1 PSMA8
FBXO22 TBC1D25 PRDX6 ZNF322 BACC1 PNPLA2 TAGLN3 RPL36 GPATCH2 SCART1 MIMS1 ZNF281 APBB3 FER1L5 ZNF880 MEMO1 LHFPL3 EFS SH3PXD2B TAC4 INIP

Decreased expression (115):
ZNF324B P2RY8 CES3 CACNA2D4 POTEF STMND1 DES PPP1R3G ZNF365 GFI1B MYT1L SLC6A18 GHRH THSD1 FBLN7 MYL3 GABRA1 SLC16A6 PAX5 SLC10A6 PON3 KRTAP13-4 NR1I3 OVOL3 PTH
FBXO32 SPATA46 F2RL2 TAS2R50 LIPT2-AS1 LRTM3 PDE1B TM4SF19 SETBP1 AMIGO1 GBX2 IL19 CHRNA4 FANK1 ESYT2 MTCP1 DGKQ KCNT2 PPP1R42 RRM2B NIN KCNK7 PGBD4 NACAD CPB2
CCDC196 OSTF1 MRAP SCIN SV2B ZNF512B ATG4A NUDCD1 MSANTD4 GGH MUC12 CSNK1G3 SLC4A11 SHQ1 MRPL36 ZNF280C TMEM116 GTF2IRD1 CACUL1 ZNF263 ULK3 MASP2 HLA-DOA POLR2L KDM5A
NR5A2 ASPSCR1 KCNIP1 APH1B SNX22 LOC124900192 DRICH1 IGSF21 ITPR1 MSMP GPRC6A CWF19L1 GCDH RPH3A ESF1 TMEM82 RASSF9 AK6 LRRC55 MMP28 TMEM106B INTS2 PCDHB3 SLC30A5 OOEP
NMT1 SEC61B TCF7L1 ASMTL ZNF449 MEF2C TTL UNC13B ELOVL1 HSPB1 DPYD ZNF786 ENTREP2 PDZD8 IFFO2

Gene set: GAL3ST4
galactose-3-O-sulfotransferase 4. This gene encodes a member of the galactose-3-O-sulfotransferase protein family. The product of this gene catalyzes sulfonation by transferring a sulfate to the C-3' position of galactose residues in O-linked glycoproteins. This enzyme is highly specific for core 1 structures, with asialofetuin, Gal-beta-1,3-GalNAc and Gal-beta-1,3 (GlcNAc-beta-1,6)GalNAc being good substrates. [provided by RefSeq, Jul 2008] (NCBI Entrez Gene Database, 79690)
